Organism: Homo sapiens
Source: Enrichr library Table Mining of CRISPR Studies
Set type: hits from tables of published CRISPR screens

Genes (10):
- CEBPA (CCAAT enhancer binding protein alpha)
- DPYSL3 (dihydropyrimidinase like 3)
- KLF4 (KLF transcription factor 4)
- CDH1 (cadherin 1)
- MYC (MYC proto-oncogene, bHLH transcription factor)
- PGR (progesterone receptor)
- GJA1 (gap junction protein alpha 1)
- VEGFA (vascular endothelial growth factor A)
- CDKN1A (cyclin dependent kinase inhibitor 1A)
- MAFA (MAF bZIP transcription factor A)

Set: Sarnas multiple targeted genes, PMC6204661 (Table1)
Study: PMC6204661
